# Adenosine_NCI-H1573

Organism: Homo sapiens
Source: Harmonizome dataset Tahoe Therapeutics Tahoe 100M Perturbation Atlas
Set type: drug perturbation
Association: gene-drug perturbation associations by differential expression of gene following drug perturbation
Measurement: gene expression by RNA-seq

Adenosine perturbation in NCI-H1573 cell line (Tahoe Therapeutics)

Increased expression (100):
- CST3 (cystatin C)
- ERO1A (endoplasmic reticulum oxidoreductase 1 alpha)
- GPRC5A (G protein-coupled receptor class C group 5 member A)
- GAPDH (glyceraldehyde-3-phosphate dehydrogenase)
- CYP24A1 (cytochrome P450 family 24 subfamily A member 1)
- LAMC2 (laminin subunit gamma 2)
- RPS3 (ribosomal protein S3)
- VEGFA (vascular endothelial growth factor A)
- CEACAM5 (CEA cell adhesion molecule 5)
- EFNA5 (ephrin A5)
- LAMA4 (laminin subunit alpha 4)
- PITPNC1 (phosphatidylinositol transfer protein cytoplasmic 1)
- MT2A (metallothionein 2A)
- RNF213 (ring finger protein 213)
- EGFR (epidermal growth factor receptor)
- FAM13A (family with sequence similarity 13 member A)
- CES1 (carboxylesterase 1)
- AREG (amphiregulin)
- STC1 (stanniocalcin 1)
- CAV2 (caveolin 2)
- IFI6 (interferon alpha inducible protein 6)
- ELF3 (E74 like ETS transcription factor 3)
- RPS12 (ribosomal protein S12)
- ANKRD11 (ankyrin repeat domain 11)
- NAMPT (nicotinamide phosphoribosyltransferase)
- TMSB10 (thymosin beta 10)
- KRT18 (keratin 18)
- CEMIP (cell migration inducing hyaluronidase 1)
- ITGB1 (integrin subunit beta 1)
- MSN (moesin)
- AKAP12 (A-kinase anchoring protein 12)
- CEACAM6 (CEA cell adhesion molecule 6)
- SMAD3 (SMAD family member 3)
- B2M (beta-2-microglobulin)
- P4HA1 (prolyl 4-hydroxylase subunit alpha 1)
- SRRM2 (serine/arginine repetitive matrix 2)
- THSD4 (thrombospondin type 1 domain containing 4)
- EGR1 (early growth response 1)
- ARRDC3 (arrestin domain containing 3)
- SHANK2 (SH3 and multiple ankyrin repeat domains 2)
- MACF1 (microtubule actin crosslinking factor 1)
- SEC61G (SEC61 translocon subunit gamma)
- DSPP (dentin sialophosphoprotein)
- TMEM45B (transmembrane protein 45B)
- CXCL8 (C-X-C motif chemokine ligand 8)
- LAMB3 (laminin subunit beta 3)
- HSPA8 (heat shock protein family A (Hsp70) member 8)
- NDRG1 (N-myc downstream regulated 1)
- PLAUR (plasminogen activator, urokinase receptor)
- SERPINE2 (serpin family E member 2)
- ENO1 (enolase 1)
- RPL37A (ribosomal protein L37a)
- MCL1 (MCL1 apoptosis regulator, BCL2 family member)
- BNIP3L (BCL2 interacting protein 3 like)
- GRB10 (growth factor receptor bound protein 10)
- SLK (STE20 like kinase)
- LANCL2 (LanC like glutathione S-transferase 2)
- EPAS1 (endothelial PAS domain protein 1)
- LDHA (lactate dehydrogenase A)
- HLA-B (major histocompatibility complex, class I, B)
- MYH9 (myosin heavy chain 9)
- CALM1 (calmodulin 1)
- FTH1 (ferritin heavy chain 1)
- AKAP13 (A-kinase anchoring protein 13)
- NTSR1 (neurotensin receptor 1)
- EMP1 (epithelial membrane protein 1)
- YBX3 (Y-box binding protein 3)
- TANC2 (tetratricopeptide repeat, ankyrin repeat and coiled-coil containing 2)
- IGF2BP2 (insulin like growth factor 2 mRNA binding protein 2)
- ZMYND8 (zinc finger MYND-type containing 8)
- EEF1A1 (eukaryotic translation elongation factor 1 alpha 1)
- HSP90AA1 (heat shock protein 90 alpha family class A member 1)
- RPS17 (ribosomal protein S17)
- CIB1 (calcium and integrin binding 1)
- BCAR3 (BCAR3 adaptor protein, NSP family member)
- ATN1 (atrophin 1)
- TPM3 (tropomyosin 3)
- CD55 (CD55 molecule (Cromer blood group))
- XDH (xanthine dehydrogenase)
- UBE2D3 (ubiquitin conjugating enzyme E2 D3)
- MLKL (mixed lineage kinase domain like pseudokinase)
- PKM (pyruvate kinase M1/2)
- NDUFV2 (NADH:ubiquinone oxidoreductase core subunit V2)
- DOCK5 (dedicator of cytokinesis 5)
- ANXA1 (annexin A1)
- ANGPTL4 (angiopoietin like 4)
- CLDN4 (claudin 4)
- RPL23 (ribosomal protein L23)
- IFI44L (interferon induced protein 44 like)
- PSMA7 (proteasome 20S subunit alpha 7)
- SF3B1 (splicing factor 3b subunit 1)
- MKNK2 (MAPK interacting serine/threonine kinase 2)
- FOS (Fos proto-oncogene, AP-1 transcription factor subunit)
- IMMP2L (inner mitochondrial membrane peptidase subunit 2)
- KCNK1 (potassium two pore domain channel subfamily K member 1)
- SLTM (SAFB like transcription modulator)
- RPS8 (ribosomal protein S8)
- FNDC3B (fibronectin type III domain containing 3B)
- AHNAK2 (AHNAK nucleoprotein 2)
- S100P (S100 calcium binding protein P)

Decreased expression (100):
TXNRD1, HSP90B1, HSPA5, PHLDA1, LMO7, PTGS2, SPAG9, TOP1, CAMTA1, CANX, HDLBP, BIRC6, SOD2, LOC112694756, USP34, ZC3H11A, TMEM165, AHNAK, DSCAM, DNAJC3, MORF4L2, SLC7A11, RAB1A, ZBTB20, NABP1,
PPP6R3, RICTOR, KDM3A, DYNC1H1, VCL, SEPTIN2, GCLC, ABLIM1, GSK3B, GPC6, TMTC2, FBXO11, MARF1, SEC31A, RBM39, HBP1, NBEAL1, INTS6, PPFIA1, HERC4, ZMYM2, HOMER1, BRWD1, RBPJ, ASPH,
H1-0, AGO2, MYOF, WASF2, DDX17, ARID2, GM2A, WDR45B, UBR5, TAS2R14, VDAC1, CNOT1, RALGAPA1, ARIH1, LRP1B, TKT, ARFGEF2, HELZ, NF1, SEMA4B, ANKHD1, ANKRD10, SPDYA, ARL6IP1, SUCO,
HNRNPA2B1, SEC24D, MON2, PATJ, STRN3, CBL, SLC9D1, NGLY1, ITFG1, SCLT1, LRCH3, SCD, SRGAP1, DYRK1A, MARK3, ZFC3H1, UVRAG, TSC22D2, PJA2, ASH1L, RPS24, SRP54, TAOK1, RIMS2, CLTC
